Verteporfin_NCI-H661
Homo sapiens, Harmonizome dataset Tahoe Therapeutics Tahoe 100M Perturbation Atlas

Verteporfin perturbation in NCI-H661 cell line (Tahoe Therapeutics)

Set type: drug perturbation
Association: gene-drug perturbation associations by differential expression of gene following drug perturbation
Measurement: gene expression by RNA-seq

Increased expression (100):
- HSP90AA1 (heat shock protein 90 alpha family class A member 1)
- PEG10 (paternally expressed 10)
- HSP90AB1 (heat shock protein 90 alpha family class B member 1)
- HSPD1 (heat shock protein family D (Hsp60) member 1)
- SFRP4 (secreted frizzled related protein 4)
- PARD3B (par-3 family cell polarity regulator beta)
- NTM (neurotrimin)
- HNRNPA2B1 (heterogeneous nuclear ribonucleoprotein A2/B1)
- SEMA3A (semaphorin 3A)
- FBL (fibrillarin rRNA 2'-O-methyltransferase)
- PGAP1 (post-GPI attachment to proteins inositol deacylase 1)
- HMGB1 (high mobility group box 1)
- SRRM2 (serine/arginine repetitive matrix 2)
- HNRNPU (heterogeneous nuclear ribonucleoprotein U)
- YWHAZ (tyrosine 3-monooxygenase/tryptophan 5-monooxygenase activation protein zeta)
- SERBP1 (SERPINE1 mRNA binding protein 1)
- H1-4 (H1.4 linker histone, cluster member)
- RBM25 (RNA binding motif protein 25)
- LRRN3 (leucine rich repeat neuronal 3)
- CTNNA2 (catenin alpha 2)
- EIF4G1 (eukaryotic translation initiation factor 4 gamma 1)
- TENM2 (teneurin transmembrane protein 2)
- PNISR (PNN interacting serine and arginine rich protein)
- BEX3 (brain expressed X-linked 3)
- CKAP5 (cytoskeleton associated protein 5)
- KCNQ5 (potassium voltage-gated channel subfamily Q member 5)
- ILF3 (interleukin enhancer binding factor 3)
- UACA (uveal autoantigen with coiled-coil domains and ankyrin repeats)
- GPC4 (glypican 4)
- SSB (small RNA binding exonuclease protection factor La)
- DNAJC5 (DnaJ heat shock protein family (Hsp40) member C5)
- TGFB2 (transforming growth factor beta 2)
- MAP4K4 (mitogen-activated protein kinase kinase kinase kinase 4)
- CCAR1 (cell division cycle and apoptosis regulator 1)
- HNRNPDL (heterogeneous nuclear ribonucleoprotein D like)
- LOC102724023 (glutamine amidotransferase class 1 domain containing 3B)
- RTF1 (RTF1 homolog, Paf1/RNA polymerase II complex component)
- HSP90B1 (heat shock protein 90 beta family member 1)
- IVNS1ABP (influenza virus NS1A binding protein)
- CLSPN (claspin)
- PPP1R12A (protein phosphatase 1 regulatory subunit 12A)
- CANX (calnexin)
- DENND2B (DENN domain containing 2B)
- SUPT16H (SPT16 homolog, facilitates chromatin remodeling subunit)
- ZEB2 (zinc finger E-box binding homeobox 2)
- CCT2 (chaperonin containing TCP1 subunit 2)
- GPNMB (glycoprotein nmb)
- PSD3 (pleckstrin and Sec7 domain containing 3)
- SRSF11 (serine and arginine rich splicing factor 11)
- PABPC4 (poly(A) binding protein cytoplasmic 4)
- TPM3 (tropomyosin 3)
- ZC3H15 (zinc finger CCCH-type containing 15)
- TCEAL4 (transcription elongation factor A like 4)
- LRRTM4 (leucine rich repeat transmembrane neuronal 4)
- CYB5D2 (cytochrome b5 domain containing 2)
- MBIP (MAP3K12 binding inhibitory protein 1)
- PPP4R1 (protein phosphatase 4 regulatory subunit 1)
- RPL23A (ribosomal protein L23a)
- CDK8 (cyclin dependent kinase 8)
- B4GALT5 (beta-1,4-galactosyltransferase 5)
- CCNC (cyclin C)
- CALR (calreticulin)
- SORBS2 (sorbin and SH3 domain containing 2)
- MDM2 (MDM2 proto-oncogene)
- GBE1 (1,4-alpha-glucan branching enzyme 1)
- CCT6A (chaperonin containing TCP1 subunit 6A)
- TMSB4X (thymosin beta 4 X-linked)
- PRR16 (proline rich 16)
- BCAS3 (BCAS3 microtubule associated cell migration factor)
- SLC44A5 (solute carrier family 44 member 5)
- PLPP1 (phospholipid phosphatase 1)
- HCFC1 (host cell factor C1)
- BRD7 (bromodomain containing 7)
- ATP5F1E (ATP synthase F1 subunit epsilon)
- TCF12 (transcription factor 12)
- IL6ST (interleukin 6 cytokine family signal transducer)
- GRIA2 (glutamate ionotropic receptor AMPA type subunit 2)
- CDH13 (cadherin 13)
- DDX56 (DEAD-box helicase 56)
- DSEL (dermatan sulfate epimerase like)
- DNMT1 (DNA methyltransferase 1)
- EMP1 (epithelial membrane protein 1)
- URI1 (URI1 prefoldin like chaperone)
- EIF4G2 (eukaryotic translation initiation factor 4 gamma 2)
- KDM6A (lysine demethylase 6A)
- PDE3A (phosphodiesterase 3A)
- NALF1 (NALCN channel auxiliary factor 1)
- PPTC7 (protein phosphatase targeting COQ7)
- PAG1 (phosphoprotein membrane anchor with glycosphingolipid microdomains 1)
- UBTF (upstream binding transcription factor)
- XPO1 (exportin 1)
- ZFR (zinc finger RNA binding protein)
- CAP1 (cyclase associated actin cytoskeleton regulatory protein 1)
- TM7SF3 (transmembrane 7 superfamily member 3)
- UBE3A (ubiquitin protein ligase E3A)
- SPAG9 (sperm associated antigen 9)
- ESF1 (ESF1 nucleolar pre-rRNA processing protein)
- RPS21 (ribosomal protein S21)
- PRKAG2 (protein kinase AMP-activated non-catalytic subunit gamma 2)
- CENPP (centromere protein P)

Decreased expression (100):
CDH6, FNDC3B, ZFAND3, ERBB4, CADM2, FOXP2, TRIO, ENAH, TSC22D2, PGK1, TNRC6B, H1-0, STRN3, HSPA5, VIM, TBL1XR1, RALGAPA1, PBX3, SRPK2, DST, ADGRL2, PARD3, AHNAK, PUM1, GNAS,
GULP1, RASAL2, KMT2C, DPYD, TENM3, BRAF, SIK3, BPTF, TMSB10, CAVIN1, SMURF2, UBE2H, EIF3H, SOX5, HDAC9, SMYD3, NHSL1, RPS16, SEMA3C, EVI5, LDHA, N4BP2L2, PHF3, FAF1, PABPC1,
ZSWIM6, PHF21A, RERE, RABGAP1L, FBXO11, GNB1, GAPDH, YBX1, NFE2L2, MAP3K2, BACH2, SLC5A3, AP3B1, COL3A1, IMMP2L, LUC7L3, TEAD1, FLNB, NAP1L1, STAT3, UBE2G1, RLF, BRWD1, RPL37A, RPL26,
TBC1D12, COL5A2, TTC28, CDK12, ARHGAP15, ERC1, PCBP2, CEP170, EIF1, ITGB1, RPL23, HP1BP3, TRIP12, CDC50A, TBC1D22A, RAB10, TNPO3, SLC38A2, PALS1, ZNF292, BIRC6, ANXA2, SYT1, PROS1, LUC7L2
